Set: Thyroid State Regulates Blood GSE103305 1
Species: Homo sapiens
Database: Enrichr library RNAseq Automatic GEO Signatures Human
Study: GSE103305
Set type: genes differentially expressed between conditions of a GEO RNA-seq study

Up-regulated or higher (250):
RASSF7, AC018755.18, SLC35H1, IL9RP3, NOSIP, TFAP2E, TMEM163, ZFYVE27, OXLD1, PRPF3, CATSPERH, MNMIP1, NT5C, PIK3IP1, BLK, DUS1L, KCNE1, DCAF15, ZGPAT, PDE3B, PHB2, GMPPB, AC090498.1, CCDC78, RNF39,
B4GAT1, SELENOO, CLPP, PHF24, HNRNPA1L3, VILL, TOP3B, ZAP70, AKAP17A, DEXI, ZC3H12A, RIMBP3, WBP1, CFAP119, RP11-262H14.5, ARL6IP4, RPL18A, HOXB2, MUS81, MEGF6, DDX55, AMDHD2, HEXIM2, REPIN1, HIRIP3,
PLCG1, RP11-756A22.7, TP53I13, HMGA1, AC012358.4, INO80B, PHF1, RRP7BP, TRAV12-3, NSUN5P2, RHEX, TRMT2A, RP11-763B22.3, POMT1, THBS4, THEM6, PILRB, LSR, ARHGAP4, SLC75A1, KIF22, CBX4, MSTO1, BCS1L, TNFSF12-TNFSF13,
PRCD, AC241585.1, CTD-2207O23.3, PLCG2, BEGAIN, APBA2, RFNG, HAGHL, ZXDA, TRMT1, CFAP410, TLCD3A, AC245100.1, RRS1, GKAP1, RNF167, EMD, GPR132, BYSL, RPL36, ANKZF1, FGFRL1, SCRN2, HMGN2P5, ZNF815P,
AKAP8, PLEKHG4, TRBC2, ZCCHC3, ABHD17A, LIN37, TBC1D10C, CSKMT, IFT46, ALKBH7, PTPRCAP, TNFRSF13B, CCNL2, ZNF276, TMC8, ARRDC5, LIG1, FCMR, KCTD13, CD6, C12orf57, EIF4A1, BRAT1, DENND2D, ABCC11,
EPPK1, MAMDC4, TMEM259, PRDM8, RNF103-CHMP3, ENGASE, WDR72, STAG3L1, PIP4P1, CTC-487M23.8, TSPYL2, FBXL14, TRAPPC2L, POLRMT, ZNF775, REX1BD, SNRNP70, ADHFE1, INAFM1, CEP131, BOLA2, FIZ1, PTOV1, RIMBP3C, RHPN1,
ZNF767P, LLGL2, SCMH1, ZFPM1, SLC37A4, RPS15, ZNF263, RASGRP2, CTD-2302E22.5, COL9A2, ZNF316, FBXL6, NPRL2, GRAP, NMRAL1, KLF2, RHOT2, MOGS, MON1A, GOLGA2P10, SNAI3, PRKAB1, YDJC, AC243587.1, ZNF239,
RP11-438J1.1, CCND3, CHTF18, TAS1R3, LTBP4, STRA13, MZT2A, C1orf159, SYNGAP1, CFB, OXER1, EEF1DP2, TMEM115, LSM7, DDIT4, AC004980.7, TOMM40, ZNF274, FPGS, DDX56, ARMH1, JMJD8, AMDHD1, CAPN10, TCEA2,
ZNF251, TMUB1, LIME1, USP11, DVL1, BOLA2B, PPP1R12C, PPP1R35, PPIL2, TELO2, PIN1, PATZ1, COL4A3, TAFAZZIN, WASH6P, UPF3B, H2AC18, LY9, TPGS1, ACOT2, SEPTIN1, COL6A2, MIB2, CIRBP, APBB1,
FYCO1, LINGO3, WNT10B, CD320, SLC2A4RG, LDB1, THAP7, UBTF, NISCH, PDZD4, INO80E, LILRA4, ZNF692, STMN3, PAXX, CLK2, PPAN, KCNG2, CD27, P4HTM, ZNF75A, FASTK, CCDC28B, ACTG1P20, AARS2

Down-regulated or lower (250):
ABCC13, ABCC3, ABCC4, ABCG2, ADIPOR1, AFF1, AKAP19, ANK1, ANXA2, ARHGAP18, ARHGEF10L, ARHGEF12, ARHGEF37, ARL4A, ASAP1, ASCC2, ATL3, ATP6V1A, AURKA, BBOF1, BCL2L1, BEND2, BMP2K, BNIP3L, BPGM,
BRWD3, BTF3P12, CA2, CAVIN2, CCNI, CCNJL, CD36, CDC27, CDC42BPA, CDKN1A, CENPUP2, CHP1, CHPT1, CLCN3, CLIC4, CLTC, CNOT6, CNTLN, CR1L, CREG1, CTDSPL, CTNNAL1, CTTN, CXCR2P1, CYFIP1,
DAB2, DAPK1, DCAF12, DENND1A, DMXL2, DPPA4, DPYSL2, DUSP5, DYRK3, E2F2, EGF, EIF1B, EIF2AK1, EIF4EBP2, EIF4EP1, EIF5A2, ELOVL7, ENDOD1, ENKUR, EPB41, ERMAP, F13A1, FBXL4, FBXO7, FECH,
FGF23, FHIP2A, FKBP1B, FZD5, GALNT5, GCLC, GDAP2, GDE1, GMPR, GNAQ, GNAZ, GNB4, GNG11, GPR146, GTF2IP4, GUCY1A1, GUCY1B1, GYPA, GYPB, H3P6, HBEGF, HBG2, HEMGN, HEPACAM, HEPACAM2,
HIPK1, HPSE, HSPA1B, IFI27, IFIT1B, IGF2BP2, IREB2, ISCA1, ITGB5, ITPRIPL2, JAZF1, LEPR, LEPROT, LIMS1, LPAR4, LPCAT3, LRRC8D, LRRTM2, LY6G6F, MAFB, MAN1A1, MARCHF3, MARCHF8, MARF1, MBNL3,
MBOAT2, MFAP3L, MIMS2, MITF, MKRN1, MMD, MME, MOB1A, MOB1B, MPEG1, MPP1, MS4A7, MTPN, MXI1, MYOF, NCOA4, NPM1P40, NSUN3, ODC1, OR2W3, OSBP2, P2RY1, P2RY12, PCTP, PDE5A,
PDK3, PGRMC1, PHF21A, PICALM, PIP4K2A, PLEK2, PLEKHB2, PLVAP, PPM1A, PPP3R1, PRKAR2B, PROS1, PRRG4, PSG2, PSME4, PTBP3, PTCH2, PTGES3, QTRT2, RAB27B, RAB31, RAB3D, RANBP10, RAPH1, RHAG,
RHOBTB1, RIOK3, RMND5A, RNF11, RNF14, RNF182, RP11-217O12.1, RP11-326A19.5, RP11-362F19.2, RPIA, RYBP, SAMHD1, SCYL2, SESN3, SH3BGRL2, SHISA4, SHOC1, SINHCAFP3, SLC14A1, SLC1A5, SLC31A1, SLC44A1, SLFN14, SLITRK4, SMIM24,
SMIM5, SMOX, SNCA, SNN, SNX3, SOAT1, SPARC, SPTA1, SPX, SRRD, STIL, STOM, STON2, STRADB, SYCP1, TAGLN2, TAL1, TBC1D31, TBC1D32, TBCEL, TBL1XR1, TCP11L2, TDRP, TENT5C, TLCD4,
TLR4, TLR7, TM9SF2, TMCC2, TMOD1, TMOD3, TNFSF4, TNS1, TRAK2, TRIM58, TSC22D1, TSPAN5, TUBB1, UBE2H, UBE2O, USP12, USP9X, WDR26, XIAP, XK, XPO7, YIPF6, YOD1, YWHAB, ZPR1
